Organism: Homo sapiens
Source: CM4AI KOLF21J CRISPRi Gene Perturbation Atlas, Harmonizome

Up-regulated genes (533):
SUGCT, HAUS2, XPR1, FUZ, NTAN1, SMIM10L1, H2AC8, CYP3A5, TCP11L1, CFAP36, NUDCD2, MEMO1, CTDSP1, HACL1, FASTKD2, ETFDH, DUSP14, TBC1D20, SDCBP2, PI4KB, BMP1, FAM120AOS, DDIAS, BCL7C, FA2H,
GOSR2, TMEM178A, FZD3, IDS, VANGL1, DZIP1, SDHAF3, TMEM106B, CHRM3, TMEM109, NSRP1, CDX4, DYNLT2B, INHA, ZC3H3, DAZAP1, CHN2, WDR55, PPP4R3B, NUDT16L1, LEO1, OTUD1, KYAT3, IFT22, SEMA6B,
TOM1L2, COX11, WDR86, C1orf52, CSTPP1, C12orf76, FLCN, IL17RC, STX12, NDUFAF8, GABRA3, LFNG, HCN4, NPM1, MAP3K3, SRP54, ZNF530, RGMB, ALPK1, CIAO2B, TRIB1, ATP23, WDR19, PDLIM1, BBS7,
RET, ZNF230, JKAMP, EXOSC3, ZNF749, XTBD1, S100A4, NUP43, C9orf72, RDH10, PTPN1, SOCS4, ERVH48-1, STX5, LSM5, TAC3, ABRAXAS1, GLA, ZFP62, CSNK1G3, IDO2, SACK1G, MMP11, FNIP2, CCDC28A,
ZNF559, PNRC1, TMCO4, FBN2, P3H2, CTTNBP2, SLC35F6, ZMYM5, TPRG1, TBPL1, TAPBPL, INTS13, CRY1, TSLIG2, UHMK1, SYT16, TAFA2, ARHGAP40, CHIC1, CCDC141, OTX2, LMBR1L, RUFY2, CCZ1B, FEM1A,
NUP205, HP1BP3, RNPC3, MXRA8, GET1, C12orf60, PDE4D, FRMD8, RHOBTB3, GFOD1, SSR3, UBA3, SMARCA1, ZKSCAN2, CDK9, PRSS8, IFI27L1, CDC26, C6orf89, MYO3A, FRMD3, NSUN3, ACAT1, IL2RB, STAC2,
ABCC5, SEC24B, MAPK4, EEF2KMT, KDELR3, TMEM158, RCAN3, KLF15, EFEMP2, ST7, EIF4EBP3, NPTX1, ZNF850, CRACR2B, ZNF664-RFLNA, GNG11, LRRC40, GLCE, TAF1C, ARMC10, FAM13C, HSDL2, ORC1, RNMT, NFATC1,
IFTAP, IL23A, FKTN, LUZP2, DDIT4, NTN1, BTBD6, PRELID2, WDTC1, GPAM, ZBED11, CCT6B, CDKL3, SYNGR2, CCDC34, NECAP1, TMX4, MAPK8IP2, TLN2, ECHDC3, HSD17B14, HILPDA, LAMTOR3, KCNH5, ANTKMT,
USF3, ATG13, CCDC144A, TMEM64, INMT, PUSL1, ATP8A1, CEACAM19, MKKS, EIF2B1, MAIP1, BCL9L, TMEM14A, GARNL3, CDH8, ZNF514, PYCR1, ANO2, JPH3, GAPVD1, PFKFB2, FBXO42, ZNF878, POR, NEDD4,
SERINC3, TTC23L, SNAP23, UFSP2, CDC50A, VPS26C, ATP13A1, PARVA, URM1, MRPL33, APOLD1, ZFHX2, SCUBE3, EPS15L1, POFUT2, PIGV, DDX56, KIF21A, TEF, CLDN1, UBE2A, EPB41L5, LRRC58, TMX2, CCDC126,
GALK2, RALBP1, FANCE, PTAR1, IRAK2, MBD4, ZRSR2, RNF114, HIGD1A, TM9SF4, ZNF506, TMT1A, ZNF444, TBC1D10B, FOXP4, C4orf46, COBLL1, LYSMD3, POMZP3, CLDN10, AAAS, UBE2B, MAVS, PMPCB, CEP97,
GRM5, TRAPPC13, FOXO3, APELA, PET117, BROX, LRMDA, GLS, ZNF771, SPMIP5, CIPC, MARCHF3, POLQ, CCZ1, SHISAL2B, ERBB3, EAF1, S100A16, CHMP1B, GREB1L, MED30, ERRFI1, EFCAB14, ISG15, CLN3,
TRMT5, TMEM40, MEF2B, SLC30A6, DOLPP1, CHMP2A, TSPAN4, ZNF211, PROM2, TMEM63B, AKR1C3, EFHD2, PCMTD2, SACK1F, F10, DNPH1, ULK1, COPE, DDX39A, BICRA, ZNF175, TRIOBP, RALYL, COQ10B, BRAP,
EXTL2, MED8, PCIF1, THAP7, METTL22, SNCG, NKIRAS1, LMF2, MTMR3, PSRC1, AIF1L, RHOXF1, THEMIS2, BAG2, REL, SYNPR, C14orf39, RNF180, CADPS2, B4GALNT4, GNB5, INTS15, COL21A1, KCTD1, PCP4L1,
RALGDS, PEX1, DUSP1, AGPAT2, PAQR6, LTBP4, NHLRC1, BET1, CREB3L1, TAF1A, TRIM69, IGFBP5, CREG1, UBR3, ZBTB18, TRIM72, GRWD1, LEF1, SAYSD1, PPP4C, C8orf82, GARIN2, KGD4, BORA, NMU,
SMCO4, TTLL7, ZBED5, LYSMD2, RNF19B, MTO1, WFDC2, KIF2C, APLF, SPIN2B, SLC25A16, CASP6, FUCA2, ANK1, CSMD1, PGPEP1, RDH13, CRNKL1, SDHAF4, ARHGAP10, USP40, ATF6B, SUFU, ZDHHC12, ADO,
SEMA4C, PYCARD, RNF20, HCCS, CYTH2, HINT2, ACADVL, MROH1, BLTP2, C5orf15, SRA1, ARFRP1, HPCAL1, PDE4B, CLDN3, APOO, ZNF660-ZNF197, GABPA, SALL1, MRPL14, TGDS, CRYGD, HOOK2, DERA, S100A10,
POLR1E, MRGBP, FKBP11, CAMK2N1, GAS7, CCDC120, CRYBB1, BAZ1A, RAB11B, STPG1, SGO1, CD320, GPR141, PRRX2, PRPSAP1, CCL28, NIPSNAP3A, ZNF668, TARS3, CALCR, CTPS2, CLASRP, LIMD2, FCGRT, CTTNBP2NL,
NELFB, EMC3, IFT38, NEK9, C22orf39, RCN3, VHL, ETV5, C5orf63, ZNF845, PCDHB5, DYRK1B, POLR2G, BTBD8, WRNIP1, ACSF2, ABHD5, PIK3R1, AP1S1, TBC1D31, COL6A2, ATP8B3, PPM1N, ZNF316, DET1,
DOCK6, DGKK, RABIF, POGLUT2, CD200, MED29, PCYT2, DHODH, ESR2, RUSC1, ARPIN, OS9, NOVA1, OTOG, C2orf42, SCAMP1, PKN3, SLC2A12, CAMKV, GNMT, FBXW10B, SESN1, USP5, KIF18A, ACY1,
COX14, SMIM24, RASSF8, RNF167, HAUS8, RGS3, ST3GAL2, OTULINL, UEVLD, CNTN4, THBS4, MARCHF7, ZDHHC16, ZNF711, CDC5L, FAABTP, TPMT, RLIG1, SPACA6, GCSH, DUSP11, CEP70, FBXO46, CCSAP, STK35,
TAPT1, DCBLD1, SLC35H1, BEND3, MTRR, ZXDB, CCDC59, PEX26

Silenced gene: CDAN1
